Set: CPC014 HEPG2 6H-15-delta prostaglandin j2-10.0
Species: Homo sapiens
Database: Enrichr library LINCS L1000 Chem Pert
Set type: genes differentially expressed after treatment with a drug or compound
Resource: https://clue.io/

Up-regulated or higher (48):
- KRT4 (keratin 4)
- HSPH1 (heat shock protein family H (Hsp110) member 1)
- CAPZA2 (capping actin protein of muscle Z-line subunit alpha 2)
- APEX1 (apurinic/apyrimidinic endodeoxyribonuclease 1)
- HEBP1 (heme binding protein 1)
- STK39 (serine/threonine kinase 39)
- ANKRD12 (ankyrin repeat domain 12)
- LOC440434
- CDHR1 (cadherin related family member 1)
- MELK (maternal embryonic leucine zipper kinase)
- NR0B2 (nuclear receptor subfamily 0 group B member 2)
- GNA15 (G protein subunit alpha 15)
- NPY (neuropeptide Y)
- CASKIN2 (CASK interacting protein 2)
- ZNF862 (zinc finger protein 862)
- KCNN1 (potassium calcium-activated channel subfamily N member 1)
- SYNGR3 (synaptogyrin 3)
- CD81 (CD81 molecule)
- NOL3 (nucleolar protein 3)
- FPGS (folylpolyglutamate synthase)
- PTK2B (protein tyrosine kinase 2 beta)
- AMZ2 (archaelysin family metallopeptidase 2)
- ALDOB (aldolase, fructose-bisphosphate B)
- AAK1 (AP2 associated kinase 1)
- AKAP13 (A-kinase anchoring protein 13)
- BNC2 (basonuclin zinc finger protein 2)
- CLN3 (CLN3 lysosomal/endosomal transmembrane protein, battenin)
- LOXL1 (lysyl oxidase like 1)
- IQGAP1 (IQ motif containing GTPase activating protein 1)
- TP53 (tumor protein p53)
- GAPDH (glyceraldehyde-3-phosphate dehydrogenase)
- PTPRJ (protein tyrosine phosphatase receptor type J)
- SLC25A4 (solute carrier family 25 member 4)
- EP300 (EP300 lysine acetyltransferase)
- HLTF (helicase like transcription factor)
- HDC (histidine decarboxylase)
- TMEM258 (transmembrane protein 258)
- AICDA (activation induced cytidine deaminase)
- HLF (HLF transcription factor, PAR bZIP family member)
- ERLIN1 (ER lipid raft associated 1)
- ERGIC3 (ERGIC and golgi 3)
- CCHCR1 (coiled-coil alpha-helical rod protein 1)
- DICER1 (dicer 1, ribonuclease III)
- SMC1A (structural maintenance of chromosomes 1A)
- KRIT1 (KRIT1 ankyrin repeat containing)
- AKAP8L (A-kinase anchoring protein 8 like)
- PHGDH (phosphoglycerate dehydrogenase)
- HEMK1 (HemK methyltransferase 1, mitochondrial release factors N(5)-glutamine)

Down-regulated or lower (27):
ADAMTS8 APOC4 APOE ASMT ATF4 ATXN2L BCL7A BLTP2 CACNA1I CARMIL1 CCDC93 CDC14B CPSF7 DPT DPYSL4 DSN1 EPB41L1 ERLIN1 ESRRA GNAI3 GTF2E2 HLA-DMA IARS2 NPM1 PTPN12
RADX SUB1
